# CRCGN016_MCF10A.TP53.M_24H:N05

Organism: Homo sapiens
Source: Harmonizome dataset Carcinogenome Chemical Perturbation Carcinogenicity Signatures
Set type: small molecule perturbation
Association: gene-small molecule perturbation associations by differential expression of gene following small molecule perturbation
Measurement: gene expression by L1000 assay

glycidol 33.77 um perturbation at 24 h in MCF10A.TP53.M (Carcinogenome)

Increased expression (14):
- STAP2 (signal transducing adaptor family member 2)
- PPARG (peroxisome proliferator activated receptor gamma)
- C2CD2 (C2 calcium dependent domain containing 2)
- SLC1A4 (solute carrier family 1 member 4)
- SLC37A4 (solute carrier family 37 member 4)
- HBA1 (hemoglobin subunit alpha 1)
- GATA3 (GATA binding protein 3)
- BDH1 (3-hydroxybutyrate dehydrogenase 1)
- HERC6 (HECT and RLD domain containing E3 ubiquitin protein ligase family member 6)
- TBPL1 (TATA-box binding protein like 1)
- FABP4 (fatty acid binding protein 4)
- MCUR1 (mitochondrial calcium uniporter regulator 1)
- CASP7 (caspase 7)
- UPF3B (UPF3B regulator of nonsense mediated mRNA decay)

Decreased expression (20):
- TUBA4A (tubulin alpha 4a)
- G3BP1 (G3BP stress granule assembly factor 1)
- PCNA (proliferating cell nuclear antigen)
- PCCB (propionyl-CoA carboxylase subunit beta)
- PIH1D1 (PIH1 domain containing 1)
- TM9SF3 (transmembrane 9 superfamily member 3)
- HACD3 (3-hydroxyacyl-CoA dehydratase 3)
- TRIB3 (tribbles pseudokinase 3)
- TRAPPC3 (trafficking protein particle complex subunit 3)
- CD320 (CD320 molecule)
- HSPA8 (heat shock protein family A (Hsp70) member 8)
- PPP2R5E (protein phosphatase 2 regulatory subunit B'epsilon)
- ZNF428 (zinc finger protein 428)
- SLC9A1 (solute carrier family 9 member A1)
- HS3ST3A1 (heparan sulfate-glucosamine 3-sulfotransferase 3A1)
- SNTA1 (syntrophin alpha 1)
- CDS2 (CDP-diacylglycerol synthase 2)
- BASP1 (brain abundant membrane attached signal protein 1)
- CLASRP (CLK4 associating serine/arginine rich protein)
- SPTBN4 (spectrin beta, non-erythrocytic 4)
